Gene list: 4-NITROPYRENE
Species: Homo sapiens
Database: Enrichr library LINCS L1000 Chem Pert Consensus Sigs
Set type: genes differentially expressed after treatment with a drug or compound
Resource: https://maayanlab.cloud/sigcom-lincs/#/Download

Up-regulated or higher (243):
CD52, PSMB8, CCNE1, PRPF4, TRIP6, IDH3A, ZNF226, NR4A2, COL11A1, SLC5A6, GADD45A, ABHD4, PLXNB2, SVIL, MAL, ARMCX6, EGR2, RYR1, MXRA5, LAGE3, MAGEA6, FBXO2, WIF1, EEF1A2, EMX2,
PSMA4, PTPN7, ELP5, SESN1, TOX4, RFNG, RAP1GAP2, PIEZO1, FPGS, CHORDC1, IL2RB, PFDN4, ARMCX3, PRAME, RPS27L, MAGEA12, IMPA1, CLEC2B, MOXD1, GPX1, FAS, SPATA20, VAMP1, DLD, RAMP1,
CCN3, MOB4, NPEPL1, MICALL1, POPDC3, ZNF266, DHRS2, MSL1, GNAS, ISCU, PPIF, ADPGK, ADO, MAGEA3, GDF15, SOAT1, FBXW7, HACD1, CASP8, PNMA8A, PTGS2, COL4A5, ZNF79, IRF4, NUP85,
IARS2, BTG2, GAA, SLC25A4, HLA-B, CCP110, CD86, TNFRSF10B, FZD6, CLDN1, CKB, TFPI2, LIG1, GPER1, RAD23B, STARD5, MLF2, IRF5, CCDC90B, TP63, TP53I3, PEG10, BAX, TXNDC9, COPS8,
NGDN, TOB1, ECI2, IL27RA, BLCAP, TGFBI, MDM2, PMAIP1, NMB, GATA2, AP1G2, TIGAR, CNPY3, SCYL3, ERBB4, BNIP3, CROT, ARMCX2, SELL, TSPYL2, FOSL1, XPC, AEN, APOBEC3C, SEMA3C,
DKK3, MMADHC, GPC1, REG1A, IFT25, UCP2, LSP1, PTP4A1, TKTL1, KRT5, RECQL, GOLGA8A, VTCN1, NDUFB1, CD40, INPP1, TRAF4, BEX4, DUSP2, TRIM22, PER3, FST, PIP5K1A, RALGDS, GYS1,
RAB38, ARMCX1, SERPINB2, GAMT, FBN2, CDKN1A, CCR7, ZDHHC11, COL15A1, ALDH7A1, ADH5, ACADVL, COL9A2, TPM2, PGF, EIF5B, RAD51C, UBE2A, CLCA2, DUSP14, PLK2, MRPL33, METTL17, MICA, DKK1,
ALDH2, NINL, RFX5, TENT5A, ISYNA1, OXA1L, HEXA, PMEPA1, IRF3, IL13RA2, DGKA, CCN1, DHRS7, AP1S2, PERP, RABGGTA, EED, CCND2, SLC7A5, OAS2, SSX1, PHLDA3, RAB11FIP2, ECM1, ZNF692,
NPY, HLA-DQA1, BTG3, TRIAP1, DNAJB2, STOM, ATF3, FDXR, ZMAT3, LST1, PRP4K, HSPA4L, ALDH1A3, RGS2, ABCB6, PFDN5, SNCA, LGALS1, SH3TC1, GABARAPL1, IER5, ANKRA2, PAGE4, HSPBAP1, LRP10,
BAG2, PILRB, CADM1, GCHFR, SLC15A2, TUBB6, HLA-A, DDB2, ACTA2, POLR2A, SEC31B, PSMB5, SMC1A, HLA-C, SP140L, PIDD1, GSTM3, NOTCH1

Down-regulated or lower (249):
ABCC4, ACOX2, ACSL1, ADAM9, ADCY9, ADGRF5, ADIRF, ADRA2A, AFP, AGAP1, AGTR1, AKAP12, AKR1B10, AKR1C1, AKR1C2, AKR1C3, ALOX5AP, AMD1, ANO10, ANOS1, AOC1, APBB2, APOD, AQP3, AQP5,
ARG1, ASXL2, ATF6, ATP1A1, ATP9A, AUTS2, AZGP1, BEX1, C1QA, C1QB, CA12, CARD10, CCNB2, CD163, CDA, CDC25B, CDK14, CDK19, CEACAM5, CEACAM6, CFD, CFDP1, CHP1, CHST15, CLDN10,
CLIC5, CNN3, COL1A2, CP, CREB3L2, CRISP3, CST1, CTNND1, CX3CL1, CYB5A, CYP4B1, DAXX, DDAH1, DDIT4, DDX3Y, DEPP1, DNAJC12, DOCK4, DOCK9, DPYD, DPYSL2, EGFR, EIF1AY, EIF5A, ELOVL6,
ENC1, EPB41L2, EPCAM, ERG, EZR, F2RL1, FABP1, FABP7, FAM171A1, FCGBP, FNDC3B, GALNT1, GATM, GMDS, GNB1, GPC3, GPD1L, GPRC5A, GRB10, GSTA1, HOMER2, HP, HSD11B2, HSD17B11, HSPA1A,
ID4, IGF1R, IGF2BP2, IGFBP1, IMPA2, INAVA, INSIG1, INSR, ITGA6, KDM5D, KHDRBS3, KLF6, KLHL23, LBR, LCN2, LEPR, LEPROTL1, LIMS1, LPL, LYZ, MAFB, MAOB, MARCKS, MAST2, MBOAT2,
MGLL, MGP, MID1, MMD, MMP7, MPZL1, MUC5B, MYC, NCALD, NCK2, NCOA3, NEBL, NELL2, NFIL3, NNMT, NPAS2, NPY1R, NQO2, NR2F1, NR2F2, NTRK2, PAPSS2, PBX1, PCK1, PCOLCE2,
PCYOX1, PDGFC, PDZD2, PECR, PHGDH, PID1, PIK3C2B, PIM1, PKIG, PLA2G2A, PLAAT3, PLPP2, PLPP3, PMP22, PNMA2, PODXL, PPA1, PPARG, PRKCA, PRKDC, PTX3, RAP2A, RAPGEF5, RBM34, RELB,
RHOBTB3, RIMS3, RNASE1, RNF130, RPS4Y1, RTN3, S100A14, S100P, SATB2, SCGB2A2, SCNN1A, SCNN1B, SELENBP1, SELENOP, SERPINA1, SERPINA3, SERPINA5, SERPINB1, SLC17A5, SLC22A4, SLC24A3, SLC27A2, SLC39A8, SLC4A4, SLC7A11,
SMPDL3A, SOBP, SOD2, SORBS2, SOX11, SOX9, SPTBN1, SRD5A1, SRPK1, SSR3, ST6GAL1, STAP1, STK39, SULT1C2, SYNE2, TACC2, TBC1D4, TBL1X, TCF7L2, TCTA, TFF3, TFPI, TIMP4, TIPARP, TM4SF1,
TMEM100, TMEM176A, TMEM176B, TMSB15A, TMT1A, TNFRSF21, TNFSF10, TNNT1, TOX3, TRIB2, TRIM16, TSC22D3, TSKU, TSPAN8, UBE2I, VAT1, VCAM1, VEGFA, VNN1, VPS28, VWF, WT1, XYLT1, ZHX2
